SLC31A2
Homo sapiens, CM4AI KOLF21J CRISPRi Gene Perturbation Atlas, Harmonizome

Up-regulated genes (256):
AADAC, ABHD15, ACSL3, ADAM11, ADAM33, ADH6, ADRA2B, ADTRP, AFF1, AJM1, AMBP, AMPD1, ANXA2, AP4S1, APOBEC3H, ASIC2, ATP4B, B3GNT9, BAK1, BASP1, BDKRB2, BLMH, BMX, BTNL8, C1orf105,
C1QL1, C2CD4D, C2orf72, C5orf15, C5orf58, CA1, CA8, CCDC13, CCDC183, CCDC9B, CCN5, CCNA1, CCNP, CD163, CD53, CD96, CDHR2, CELA2B, CFAP100, CH25H, CHCT1, CHFR, CHIT1, CHRD, CHRFAM7A,
CHTF8, CIMAP1D, CLTRN, CNR2, CPEB2, CRHR1, CSF1R, CXCL14, CXorf65, CYLC2, CYP1B1, CYP2E1, DBT, DEPP1, DNAJB13, DNAJC3, DPPA3, DUSP13B, EIF4A1, EIF4A2, EIF4EBP1, EIF5A2, ENPP6, ENTPD6, FAM151A,
FAM167A, FAM177A1, FAM177B, FAM81B, FAM90A26, FBLN7, FBXO15, FEM1C, FETUB, FGF4, FLI1, FNTA, FOXC1, GALNS, GCOM1, GGA1, GGN, GJB3, GLP2R, GLRB, GLUD2, GNG5B, GNG8, GOLGA6L7, GPATCH1,
GPBAR1, GPR179, GPR26, GPR35, GPR55, GREM2, GRM1, H4C11, HAL, HPCAL4, IL16, IL31RA, IL6ST, IMPG1, IQUB, JPH2, KCNA3, KIFBP, KLHL10, LAMA2, LANCL3, LAPTM5, LPAR5, LRATD2, LRRC19,
LRRC36, MAP3K5, MAP3K7CL, MARCOL, MBP, MEIS1, MEPE, MESP1, MGAM, MMP28, MNX1, MRPL41, MRPS14, MS4A15, MUC1, MYLK4, MYOT, NANS, NAPSA, NELFE, NKX6-2, NMBR, NOS2, NPIPB2, NPSR1,
NUDT21, OBI1, OLIG1, OPN1SW, OR52I2, OTOA, PAPOLB, PAX6, PHOSPHO1, PHYHIPL, PITX2, PLA2G4A, PLCZ1, PLVAP, PMPCB, PNLIPRP1, POU6F2, PRDM7, PRKAB1, PROKR2, PROM2, PRPH2, PRSS53, PTPRJ, PVALEF,
PYGO1, RAMP3, RASGRP2, RASL10A, RFPL2, RFTN2, RGPD4, RHCE, RIF1, RNF207, RPL10, RPL36AL, RPRM, RSBN1L, RTL5, RTN1, RXFP2, S1PR1, SAMD11, SCN2A, SERPINC1, SEZ6L, SFT2D2, SLC12A3, SLC22A8,
SLC26A7, SLC38A1, SLC39A3, SLC60A2, SLCO2B1, SNAI2, SNTN, SP140, SPACDR, SPEGNB, SPG21, SPHKAP, SPINK1, SS18, ST6GALNAC5, STIP1, STKLD1, STOML2, SUSD2, SYS1, SYT15B, TAF7L, TAGLN2, TBC1D28, TBCEL,
TGM5, TLE7, TM6SF2, TMC8, TMEM132D, TMEM132E, TMEM151A, TMEM54, TMEM82, TMIGD3, TMPRSS11F, TNR, TOMM20L, TOMT, TRIM7, TUBAL3, TUBB1, TUBB8, UBA7, UNC93A, USH1G, USP51, USP6NL, VSX2, WNT2,
ZAN, ZNF221, ZNF492, ZNF853, ZNF892, ZYG11B
